Organism: Homo sapiens
Source: Harmonizome dataset CM4AI KOLF21J CRISPRi Gene Perturbation Atlas
Set type: gene perturbation
Association: gene-gene perturbation associations by differential expression of gene A following perturbation of gene B
Measurement: gene expression by RNA-seq

Increased expression (262):
GPR78, NPIPA7, HOGA1, PRDM1, GABRR3, ASCL5, SMOC1, LOC124906010, LEF1, SERF1B, STX11, SLC26A7, TMEM190, ASAH2, IL1B, TMEM100, RHOJ, PTH, RBM44, LRG1, KCNJ2, SPAM1, NPNT, ANKRD34A, RBM20,
HIGD1C, CFI, CCDC194, LOX, SDSL, IRAG2, KCNH3, MAMDC4, RPS6KL1, ADGRG4, PDE7B, CHRNG, WDR87, COLEC10, FABP1, ANKRD22, SPINK1, CD160, TLR7, SIRPB2, GRHL3, PTH2, GMFG, ADAT3, PNOC,
MMP20, SLC22A7, SH3GL2, EBI3, MEIG1, GSG1, ABCG5, GFAP, OLIG1, NEU4, CIITA, TNFSF13, GPR22, SLC39A5, CXCL2, SCNN1G, FAM90A24, C3AR1, YIPF7, ROPN1L, TRPC7, RD3, TBC1D3L, ACSL4, WDR64,
DOK7, GRAP, PMIS2, TMEM271, TEX53, LRRC8C-DT, LOC124903233, CFAP97D2, CTXND1, SPAAR, GREP1, H2AC18, SPDYE9, CCN5, TBX10, DYNLRB2, ZNF436, ATP13A5, OR2A7, ZNF99, HBA2, MS4A6E, NTRK2, CFHR4, CD96,
RASL10A, FOXD4, PCDHB10, PXDC1, HAL, FRK, ARMC12, CNTFR, SLC9A3, HAPLN2, SCRT2, PTP4A1, LDHAL6A, MYO7A, EXTL1, PHOSPHO1, ZNF471, SCGB1A1, TCP11X2, CBX8, TCF21, EBF2, TOPAZ1, MZB1, CSF3R,
CHRNA1, SUN3, ACKR3, ITGB7, EPO, GH2, TPSB2, SLC52A1, DYDC1, ERICH3, AQP2, ARHGAP20, ABCG8, TSNAXIP1, KCNK4, CYP1A2, IL17REL, TFAP2A, CDHR4, TAS2R50, GP1BB, GOLGA6C, SLC6A17, CLEC7A, SLC17A8,
CD38, SFTA2, DDN, RIBC1, GABRG1, GREM1, KCNK16, ORM1, GPR142, PLA2G2A, PSD4, OR4M2, PPP1R27, CHRDL2, CXorf58, TEX29, LPA, GOLGA8H, CYP2D6, C4BPA, LAMP5, INCA1, GCM1, GPR61, IBSP,
A1CF, IP6K3, NT5DC4, SH2D1B, ST18, SOWAHA, SLCO1C1, PFN4, NAT16, CD53, DUSP26, AGL, VCAN, ASPH, ABL2, SRXN1, TTC17, NUDT8, SNCG, ZP3, CHGB, PCDHGB7, COMMD3, PCDHB15, CAPN11,
ARSI, HHIPL1, NMU, DIRAS1, NRDC, OSBPL1A, THOC3, HYI, TMEM67, SIAE, ABCC11, SERPINE1, SAMD10, CFDP1, WDR3, TRMT10B, CATSPERZ, KDF1, TDRD1, ZNF883, CCND2, C11orf58, TAF9, NAIP, SOAT1,
SLC25A27, EDNRB, EXOSC5, SCHIP1, GTF2E2, H4C8, C4orf51, H2BC10, CCKBR, ANKRD33B, TMEM242, POLE4, ZCCHC17, CNNM4, MASTL, CCDC50, GRHPR, MARVELD3, PIF1, MUC16, JAKMIP1, PABPC4L, SLC5A4, CELF6, MOCS1,
GSTT2, LY6G5C, NCBP3, ASMT, WDR83OS, ZNF750, NOP58, SNRNP27, ABHD14A, TMEM191C, TMEM79, TP53BP1

Decreased expression (119):
- OCA2 (OCA2 melanosomal transmembrane protein)
- SPEF2 (sperm flagellar and cilia associated 2)
- TNS1-AS1 (TNS1 antisense RNA 1)
- CRYBB1 (crystallin beta B1)
- NUTM2A (NUT family member 2A)
- STK32A (serine/threonine kinase 32A)
- ICAM4 (intercellular adhesion molecule 4 (Landsteiner-Wiener blood group))
- C6orf118 (chromosome 6 open reading frame 118)
- LMNTD2 (lamin tail domain containing 2)
- TMX1 (thioredoxin related transmembrane protein 1)
- KCNJ10 (potassium inwardly rectifying channel subfamily J member 10)
- SYPL2 (synaptophysin like 2)
- CSF1 (colony stimulating factor 1)
- SLITRK1 (SLIT and NTRK like family member 1)
- SP100 (SP100 nuclear body protein)
- ARHGAP8 (Rho GTPase activating protein 8)
- SPX (spexin hormone)
- EPPIN (epididymal peptidase inhibitor)
- GLUD2 (glutamate dehydrogenase 2)
- NME8 (NME/NM23 family member 8)
- ZFP57 (ZFP57 zinc finger protein)
- ASPG (asparaginase)
- OXCT2 (3-oxoacid CoA-transferase 2)
- CD68 (CD68 molecule)
- SRL (sarcalumenin)
- SHD (Src homology 2 domain containing transforming protein D)
- LRRC66 (leucine rich repeat containing 66)
- PCDHB12 (protocadherin beta 12)
- INPP5J (inositol polyphosphate-5-phosphatase J)
- SV2B (synaptic vesicle glycoprotein 2B)
- EPHA5 (EPH receptor A5)
- ART3 (ADP-ribosyltransferase 3 (inactive))
- CRHR1 (corticotropin releasing hormone receptor 1)
- GABRR1 (gamma-aminobutyric acid type A receptor subunit rho1)
- SLC49A3 (solute carrier family 49 member 3)
- LYPD5 (LY6/PLAUR domain containing 5)
- CXCR2 (C-X-C motif chemokine receptor 2)
- MALRD1 (MAM and LDL receptor class A domain containing 1)
- CENPN (centromere protein N)
- RDH5 (retinol dehydrogenase 5)
- ZBTB8B (zinc finger and BTB domain containing 8B)
- ARF3 (ARF GTPase 3)
- PJA1 (praja ring finger ubiquitin ligase 1)
- ITPKC (inositol-trisphosphate 3-kinase C)
- GABRG3 (gamma-aminobutyric acid type A receptor subunit gamma3)
- NDFIP2 (Nedd4 family interacting protein 2)
- HSPBAP1 (HSPB1 associated protein 1)
- ZNF33A (zinc finger protein 33A)
- SMN2 (survival of motor neuron 2, centromeric)
- RDH12 (retinol dehydrogenase 12)
- CDCP1 (CUB domain containing protein 1)
- NGF (nerve growth factor)
- ACTRT3 (actin related protein T3)
- IRF9 (interferon regulatory factor 9)
- ECEL1 (endothelin converting enzyme like 1)
- PSMG1 (proteasome assembly chaperone 1)
- PNPLA4 (patatin like domain 4, phospholipase and triacylglycerol lipase)
- MAP3K8 (mitogen-activated protein kinase kinase kinase 8)
- ZNF142 (zinc finger protein 142)
- MRPL44 (mitochondrial ribosomal protein L44)
- CELSR3 (cadherin EGF LAG seven-pass G-type receptor 3)
- TUBB4A (tubulin beta 4A class IVa)
- ENTPD6 (ectonucleoside triphosphate diphosphohydrolase 6)
- LRATD1 (LRAT domain containing 1)
- HNRNPC (heterogeneous nuclear ribonucleoprotein C)
- NUMB (NUMB endocytic adaptor protein)
- ZNF592 (zinc finger protein 592)
- CREBBP (CREB binding lysine acetyltransferase)
- FAHD1 (FAH domain containing oxaloacetate decarboxylase 1)
- PSMD13 (proteasome 26S subunit, non-ATPase 13)
- CHMP4A (charged multivesicular body protein 4A)
- CLC (Charcot-Leyden crystal galectin)
- CCDC175 (coiled-coil domain containing 175)
- DENND2B (DENN domain containing 2B)
- C17orf100 (chromosome 17 open reading frame 100)
- HERPUD2 (HERPUD family member 2)
- BUD23 (BUD23 rRNA methyltransferase and ribosome maturation factor)
- RAB27A (RAB27A, member RAS oncogene family)
- DSC3 (desmocollin 3)
- CBX5 (chromobox 5)
- SH3BP2 (SH3 domain binding protein 2)
- ELAVL1 (ELAV like RNA binding protein 1)
- MAP1LC3B (microtubule associated protein 1 light chain 3 beta)
- OTUD4 (OTU deubiquitinase 4)
- PACS1 (phosphofurin acidic cluster sorting protein 1)
- ETV3 (ETS variant transcription factor 3)
- NAF1 (nuclear assembly factor 1 ribonucleoprotein)
- NAA16 (N-alpha-acetyltransferase 16, NatA auxiliary subunit)
- WDR83 (WD repeat domain 83)
- CEP57 (centrosomal protein 57)
- SLC43A2 (solute carrier family 43 member 2)
- RCC1 (regulator of chromosome condensation 1)
- CYP3A7 (cytochrome P450 family 3 subfamily A member 7)
- ARID5A (AT-rich interaction domain 5A)
- TMSB15C (thymosin beta 15C)
- CCDC62 (coiled-coil domain containing 62)
- LRRC3 (leucine rich repeat containing 3)
- SFRP4 (secreted frizzled related protein 4)
- GNRH1 (gonadotropin releasing hormone 1)
- JAG2 (jagged canonical Notch ligand 2)
- TMX3 (thioredoxin related transmembrane protein 3)
- MPRIP (myosin phosphatase Rho interacting protein)
- MRPL49 (mitochondrial ribosomal protein L49)
- SPRY1 (sprouty RTK signaling antagonist 1)
- ST3GAL6 (ST3 beta-galactoside alpha-2,3-sialyltransferase 6)
- BLOC1S1 (biogenesis of lysosomal organelles complex 1 subunit 1)
- RNF169 (ring finger protein 169)
- PTGR2 (prostaglandin reductase 2)
- PNP (purine nucleoside phosphorylase)
- PON2 (paraoxonase 2)
- DTL (denticleless E3 ubiquitin protein ligase adapter)
- DMC1 (DNA meiotic recombinase 1)
- MROH9 (maestro heat like repeat family member 9)
- AKNA (AT-hook transcription factor)
- ZKSCAN2 (zinc finger with KRAB and SCAN domains 2)
- HIP1R (huntingtin interacting protein 1 related)
- ARMC1 (armadillo repeat containing 1)
- SEC14L4 (SEC14 like lipid binding 4)
- FAM89B (family with sequence similarity 89 member B)

Gene set: ORAI2
ORAI calcium release-activated calcium modulator 2.  (NCBI Entrez Gene Database, 80228)
